Organism: Rattus norvegicus
Source: Enrichr library DrugMatrix
Set type: genes differentially expressed in rat or human cells and tissues after a compound
Resource: https://ntp.niehs.nih.gov/drugmatrix/

Up-regulated or higher (388):
Stard7, Kmo, Gsr, Zc3h7b, Gk, Csde1, Ndufs7, Tollip, Galm, Slc4a4, Tuba1b, Ciapin1, Pttg1ip, Enpep, Rpl6, Atp6ap2, Calm2, Kat2b, Copa, Cxcl12, Ezr, Tomm22, Sdhd, Etnk1, Akr1a1,
Psmc1, Ap2m1, Atp5f1d, Ddc, Tmem50b, Mgst1, Cox5a, Lrpprc, Ube2z, Fh, Sod2, Tmem51, Pcbp1, Ninj1, Ethe1, C17h6orf62-ps1, Prph, Csad, Clpx, Xylb, RT1-Da, Igfbp3, Acss2, Rbm8a, UGT1A6,
Uso1, LOC120102456, Lypla2, Nherf1, Akr7a3, Slc22a5, Eif4g2, Trim28, Slc27a2, Fah, Cdc42, Ttyh3, Kcna2, Cdo1, C1h9orf85, Clic4, Cux1-ps1, Chdh, Cpq, Ephx1, Myh9, Glul, Id2, Erp29, Rnps1,
Degs1, Atp6v0e2, Slc38a3, Adh1c, Agrn, Zfp469, Wdr83os, Jup, Fmo1, Fam120a, Zfp638, Atp6v1c1, Folr1, RGD1565889, Rack1, Tmed10, Btbd2, Dstn, Dpp4, Bckdk, Palm2akap2, Upb1, Kiaa1191, Apcs, Cltc,
Dhrs1, Cnpy3, Slc22a18, Pdk2, Ldha, Eln, Acadm, Gnb1, Coa5, Atp5f1c, Tmbim6, Eci3, Tst, Micos10, Abhd17c, Fth1, Cltrn, Rraga, Mbd3, Bach1, Prss8, Slc22a12, Clta, C19h1orf198, Calm3,
Dek, Gclc, Acy1, Pgrmc1, Ndufa3, Ccdc47, Cisd3, Sult1c2a, Gsta2, Rin2, Rhcg, Acta2, Ces1c, Psmc5, Mgat3, Tpt1, Trappc6a, Bkgd, Zfand6, Eps8, Tmed2, Gstt3, Slc38a2, Comt, Sec31a,
Klk1b3, Cubn, Thada, Pyroxd2, Kctd9, RGD1561181, Grhpr, Smpd1, Plekha1, Wbp2, Ephx2, Pgk1, Ctsc, Rhot1, Rmnd5a, Plau, Bri3, Atp5pb, Adss2, P4hb, Slc25a10, Lamp1, Chpt1, Inpp5f, Hnrnpk,
Ak3, Eef1g, Anapc5, Glmp, Ldhal1, Sdhb, Ldhb, Aadat, Grn, Acox1, Sgta, Atp5po, Fbxw5, Ppp2r1b, Acp5, Itgb1, Gpx3, Tceal9, Ndufaf8, Cpt1a, Rps8, Prkd3, Ube2l3, Plbd2, Atp5mc3,
Idh3g, Mrps35, Sumo3, Bex3, Rida, Crat, Msmo1, Fermt2, Vps29, Atp5mc2, Fbp1, Psat1, Tmem252, Atp6v1a, Git1, Umod, Galnt11, Slc7a7, Cfl1, Jkamp, Ccni, Rtl8a, Podxl, Tmem167b, Psmg1,
Araf, Unc5a, Cuta, Glb1, Pah, Igfbp5, Sdcbp, Tpcn1, Slc25a3, Vdac2, Mrpl17, Prdx2, Pts, Col4a1, Col6a1, Acaa2, Slc3a2, Ggh, Mtmr6, Pecr, Rab11fip5, Kctd6, Psma1, Dynll1, Mrps16,
Cyp4a8, Aspg, Tmem176a, Selenbp1, Slc37a4, Tns1, Apoe, Ndrg1, Lrpap1, Selenop, Ppp2ca, Hk1, Slc25a33, Pnpla2, Ctdsp1, Tln1, Nrep, Cpeb4, Gal, Crtap, Ugdh, Ppp1cc, Dusp3, Psmd2, Gabarap,
Ctsl, Cth, Mif, Uqcrc2, Slc6a18, Agpat1, Ctsd, Smco4, Mdh2, Emc3, Anp32e, Slc3a1, Rnf10, Clp1, Crym, Elovl1, RGD1564906, Serp1, Acaa1b, Atp5f1a, Haao, Egf, Slc29a3, Prdx1, Dio1,
Fbxw11, Psmd11, C1qbp, Dmgdh, Rpl29, Abhd14b, Nit1, Tgm2, Snx3, Cd63, Mrfap1, Prodh2, Ltbp4, Pnrc1, Gatm, Tpm4, Lamtor1, G6pc1, Ak4, Ndel1, Maf, C13h1orf115, Rheb, Pgam1, Spp2,
Cd74, Slc19a1, Pnp, Gstp1, Srsf5, Slc48a1, Pbld1, Ivns1abp, Me1, Arid2, Bzw1, Smad4, Dpp7, Ccdc80, Sparc, Hsbp1, Copz1, Acyp1, Calb1, Bgn, Slc17a5, Pdia3, Cdip1, Dgkg, Ewsr1,
Adra1b, Cisd1, Nedd4, Ctbp1, Smad5, Nlrp6, Rps3a, Sptbn1, Plekhb2, Sod1, Adora3, Nus1, Sypl1, Thnsl2, Tmem205, Cyp2e1, Uqcrh, Stmp1, Igsf11, Pxmp4, Rbpms2, Tsc22d1, Kansl2, Mgp, Mast4,
Mpst, Pck1, Copg1, Macir, Aldh6a1, Rab11b, Canx, Taldo1, Slc16a1, Anapc2, Pgap6, Rere, Furin

Down-regulated or lower (212):
Acadl, Acadvl, Acat1, Acsl4, Adamts1, Auh, Alcam, Aldh16a1, Ankrd10, Ankrd13c, Anxa1, Arf4, Arhgap8, Arl1, Arl6ip5, Asxl1, Atp2b1, Atp6v0b, Atp6v1f, Banf1, Baz1b, Bckdhb, Bola1, Brox, Btf3,
C1h11orf98, Capn15, Cavin2, Ccdc126, Ccdc17, Cdc50a, Chchd3, Chchd4, Chmp5, Churc1, Clns1a, Cmbl, Cops4, Cotl1, Cox14, Cox7b, Cstb, Ctla2a, Ctnnal1, Ctsf, Cul3, Cxxc5, Cycs, Decr1, Diaph1,
Dnaja2, Dnajc15, Dnpep, Dus1l, Echdc2, Eif4a1, Eif5, Emc10, Epcam, Erlin1, Fahd2a, Flna, Fmc1, Fndc3a, Fst, Fxyd2, Gadd45gip1, Gbe1, Gc, Glyatl2, Gpx8, Grpel1, H1f0, Hddc2, Hmga2,
Hprt1, Hspa5, Hspa8, Hspe1, Iah1, Ibsp, Ivd, Krt7, Lage3, Lamtor2, Laptm4b, Lias, LOC103690178, LOC302085, Lrp2, Ltap1, Lyz2, Marcks, Mccc1, Mgmt, Mpc1, Mpnd, Mpp1, Mrpl16, Mrpl28,
Mrpl32, Mrpl43, Mrpl53, Mrpl9, Mrps23, Mrps25, Mrps33, Mrps7, Msrb1, Mxd4, Nat8f3, Ncbp1, Ndufa10l1, Ndufa5, Ndufb8, Ndufv2, Nedd4l, Nfe2l2, Nlgn2, Nptxr, Odc1, Pacc1, Park7, Pccb, Pdcd6ip,
Pdpk1, Pfdn1, Pfdn5, Pop5, Psma4, Psma5, Psmb3, Psmb7, Psmc2, Psmd6, Psme2, Rab11a, Rab5if, Ran, Rarres2, Rbis, Rbp1, RGD1563521, Rhoc, Rmi1, Rnaset2, Rpl10, Rpl12, Rpl23, Rpl32,
Rpl39, Rpp14, Rps11, Rps15, Rps17, Rps19, Rps20, Rps6, Rpsa, Rrp7a, S100a13, S100a16, S100a4, Sar1b, Scoc, Sdf4, Selenof, Selenoh, Selenow, Sert1, Slc25a4, Slc7a12, Smim7, Snrnp27, Snrpb,
Son, Sostdc1, Spp1, Stn1, Stt3b, Tagln, Tagln2, Tardbp, Tbca, Tff3, Timm10, Tmed7, Tmem14c, Tmem256, Tmlhe, Tpm2, Trappc13, Trappc5, Tspan3, Ttc1, Txn1, Tyrobp, Uba2, Ube2b, Ube2e2,
Ube2g2, Ubl3, Uqcc2, Urod, Use1, Vegfa, Washc3, Wdr11, Wls, Yipf1, Yrdc, Zfp36l1

Gene list: Sulfathiazole-2629 mg/kg in Water-Rat-Kidney-1d
